GSE199606 5 V 0 RICIN MOUSE
Mus musculus, Enrichr library RummaGEO DrugPerturbations 2025

Study: GSE199606
Set type: genes differentially expressed after treatment with a drug or compound
Resource: https://rummageo.com/

Up-regulated or higher (8):
Asic5 Cby3 Ccdc167 Mast3 Pcsk1n Plppr3 Smim32 Usp26

Down-regulated or lower (7):
Hr Gpr149 Gpr55 Mmp12 Galnt9 Cmss1 Rgs9
